Vacuolated sorting rounds facs cumulatively, PMC6610096 (Table1)
Homo sapiens, Enrichr library Table Mining of CRISPR Studies

Study: PMC6610096
Set type: hits from tables of published CRISPR screens

Genes (13):
XYLT1, CMTM8, PGAM4, LRRC8A, FAM241B, P2RX2, KMT2C, VAC14, ZUP1, CLN8, PPBP, PYCR1, SHISA9
